Organism: Homo sapiens
Source: Harmonizome dataset Tahoe Therapeutics Tahoe 100M Perturbation Atlas
Set type: drug perturbation
Association: gene-drug perturbation associations by differential expression of gene following drug perturbation
Measurement: gene expression by RNA-seq

Increased expression (100):
- PDE4D (phosphodiesterase 4D)
- KYNU (kynureninase)
- EZR (ezrin)
- INTS6 (integrator complex subunit 6)
- KRT17 (keratin 17)
- PTMA (prothymosin alpha)
- STEAP4 (STEAP4 metalloreductase)
- GOLGB1 (golgin B1)
- RPL31 (ribosomal protein L31)
- ELOF1 (elongation factor 1)
- GLS2 (glutaminase 2)
- MGAT5 (alpha-1,6-mannosylglycoprotein 6-beta-N-acetylglucosaminyltransferase)
- GPRC5A (G protein-coupled receptor class C group 5 member A)
- SAMD9 (sterile alpha motif domain containing 9)
- ERC2 (ELKS/RAB6-interacting/CAST family member 2)
- RPS3 (ribosomal protein S3)
- OFD1 (OFD1 centriole and centriolar satellite protein)
- NFAT5 (nuclear factor of activated T cells 5)
- HUWE1 (HECT, UBA and WWE domain containing E3 ubiquitin protein ligase 1)
- TMTC2 (transmembrane O-mannosyltransferase targeting cadherins 2)
- EFNA5 (ephrin A5)
- RAD51B (RAD51 paralog B)
- MACC1 (MET transcriptional regulator MACC1)
- ANXA2 (annexin A2)
- SFPQ (splicing factor proline and glutamine rich)
- CLIP1 (CAP-Gly domain containing linker protein 1)
- B2M (beta-2-microglobulin)
- HNRNPDL (heterogeneous nuclear ribonucleoprotein D like)
- LIMS1 (LIM zinc finger domain containing 1)
- AKAP13 (A-kinase anchoring protein 13)
- ATP11A (ATPase phospholipid transporting 11A)
- RPL36A (ribosomal protein L36a)
- RBM39 (RNA binding motif protein 39)
- MAST4 (microtubule associated serine/threonine kinase family member 4)
- RPS12 (ribosomal protein S12)
- GLG1 (golgi glycoprotein 1)
- POFUT4 (protein O-fucosyltransferase 4)
- MYO1E (myosin IE)
- BCAR3 (BCAR3 adaptor protein, NSP family member)
- PRRC2C (proline rich coiled-coil 2C)
- RALGAPA2 (Ral GTPase activating protein catalytic subunit alpha 2)
- YWHAZ (tyrosine 3-monooxygenase/tryptophan 5-monooxygenase activation protein zeta)
- BHLHE40 (basic helix-loop-helix family member e40)
- BZW1 (basic leucine zipper and W2 domains 1)
- KTN1 (kinectin 1)
- PRKCA (protein kinase C alpha)
- GAPDH (glyceraldehyde-3-phosphate dehydrogenase)
- RSAD2 (radical S-adenosyl methionine domain containing 2)
- HNRNPK (heterogeneous nuclear ribonucleoprotein K)
- SLC9A1 (solute carrier family 9 member A1)
- ARHGAP21 (Rho GTPase activating protein 21)
- HIVEP3 (HIVEP zinc finger 3)
- DOCK4 (dedicator of cytokinesis 4)
- TPT1 (tumor protein, translationally-controlled 1)
- IMMP2L (inner mitochondrial membrane peptidase subunit 2)
- ARHGAP32 (Rho GTPase activating protein 32)
- ASPH (aspartate beta-hydroxylase)
- SPATS2L (spermatogenesis associated serine rich 2 like)
- SCD (stearoyl-CoA desaturase)
- ZNF148 (zinc finger protein 148)
- SMOC1 (SPARC related modular calcium binding 1)
- RPS4X (ribosomal protein S4 X-linked)
- TAOK1 (TAO kinase 1)
- BRD4 (bromodomain containing 4)
- SIPA1L1 (signal induced proliferation associated 1 like 1)
- AVL9 (AVL9 cell migration associated)
- ZSWIM6 (zinc finger SWIM-type containing 6)
- BAZ1A (bromodomain adjacent to zinc finger domain 1A)
- AP1G1 (adaptor related protein complex 1 subunit gamma 1)
- N4BP2L2 (NEDD4 binding protein 2 like 2)
- AREG (amphiregulin)
- PRPF40A (pre-mRNA processing factor 40A)
- H3-3B (H3.3 histone B)
- STAT1 (signal transducer and activator of transcription 1)
- WDFY3 (WD repeat and FYVE domain containing 3)
- NPAS2 (neuronal PAS domain protein 2)
- CDK6 (cyclin dependent kinase 6)
- KMT5B (lysine methyltransferase 5B)
- MAML2 (mastermind like transcriptional coactivator 2)
- TUFT1 (tuftelin 1)
- MYH9 (myosin heavy chain 9)
- BLZF1 (basic leucine zipper nuclear factor 1)
- EXT1 (exostosin glycosyltransferase 1)
- DDX5 (DEAD-box helicase 5)
- TM4SF1 (transmembrane 4 L six family member 1)
- SLFN5 (schlafen family member 5)
- RPS17 (ribosomal protein S17)
- DYNC2I1 (dynein 2 intermediate chain 1)
- GATAD2B (GATA zinc finger domain containing 2B)
- RPLP2 (ribosomal protein lateral stalk subunit P2)
- ARHGAP26 (Rho GTPase activating protein 26)
- EIF4G1 (eukaryotic translation initiation factor 4 gamma 1)
- GALNT2 (polypeptide N-acetylgalactosaminyltransferase 2)
- RPS6 (ribosomal protein S6)
- KLHDC10 (kelch domain containing 10)
- AFF1 (ALF transcription elongation factor 1)
- SRP54 (signal recognition particle 54)
- VGLL3 (vestigial like family member 3)
- RPL11 (ribosomal protein L11)
- DDX60 (DExD/H-box helicase 60)

Decreased expression (100):
- FN1 (fibronectin 1)
- HSP90AA1 (heat shock protein 90 alpha family class A member 1)
- HSP90B1 (heat shock protein 90 beta family member 1)
- HSPA5 (heat shock protein family A (Hsp70) member 5)
- MMAB (metabolism of cobalamin associated B)
- EGFR (epidermal growth factor receptor)
- AKAP12 (A-kinase anchoring protein 12)
- ABHD17C (abhydrolase domain containing 17C, depalmitoylase)
- PITPNC1 (phosphatidylinositol transfer protein cytoplasmic 1)
- CNOT2 (CCR4-NOT transcription complex subunit 2)
- FAM13A (family with sequence similarity 13 member A)
- CEACAM5 (CEA cell adhesion molecule 5)
- ATOSA (atos homolog A)
- KDM5B (lysine demethylase 5B)
- TXNRD1 (thioredoxin reductase 1)
- SOX4 (SRY-box transcription factor 4)
- LMO7 (LIM domain 7)
- DSCAM (DS cell adhesion molecule)
- CD55 (CD55 molecule (Cromer blood group))
- SMURF1 (SMAD specific E3 ubiquitin protein ligase 1)
- FLNB (filamin B)
- FBXO11 (F-box protein 11)
- IGFBP3 (insulin like growth factor binding protein 3)
- TRIO (trio Rho guanine nucleotide exchange factor)
- ITPR1 (inositol 1,4,5-trisphosphate receptor type 1)
- ERO1A (endoplasmic reticulum oxidoreductase 1 alpha)
- ERBIN (erbb2 interacting protein)
- FMNL2 (formin like 2)
- ADAMTS6 (ADAM metallopeptidase with thrombospondin type 1 motif 6)
- MTUS1 (microtubule associated scaffold protein 1)
- RPL35A (ribosomal protein L35a)
- DOCK5 (dedicator of cytokinesis 5)
- ZNF292 (zinc finger protein 292)
- RALA (RAS like proto-oncogene A)
- LAMC2 (laminin subunit gamma 2)
- NPTN (neuroplastin)
- ANKRD11 (ankyrin repeat domain 11)
- CEACAM6 (CEA cell adhesion molecule 6)
- ADM (adrenomedullin)
- SSBP2 (single stranded DNA binding protein 2)
- ITGA2 (integrin subunit alpha 2)
- FNDC3B (fibronectin type III domain containing 3B)
- MMP12 (matrix metallopeptidase 12)
- ADAM9 (ADAM metallopeptidase domain 9)
- HECTD1 (HECT domain E3 ubiquitin protein ligase 1)
- TBL1XR1 (TBL1X/Y related 1)
- KCNMA1 (potassium calcium-activated channel subfamily M alpha 1)
- HDLBP (high density lipoprotein binding protein)
- CCNI (cyclin I)
- BACE2 (beta-secretase 2)
- NDRG1 (N-myc downstream regulated 1)
- TMEM165 (transmembrane protein 165)
- TSC22D2 (TSC22 domain family member 2)
- COPB1 (coat protein complex I subunit beta 1)
- KANSL1 (KAT8 regulatory NSL complex subunit 1)
- TIMP3 (TIMP metallopeptidase inhibitor 3)
- ABI1 (abl interactor 1)
- MXD1 (MAX dimerization protein 1)
- RPS6KA3 (ribosomal protein S6 kinase A3)
- MRPS6 (mitochondrial ribosomal protein S6)
- MON2 (MON2 regulator of endosome-to-Golgi trafficking)
- CTNNA1 (catenin alpha 1)
- BASP1 (brain abundant membrane attached signal protein 1)
- ACTG1 (actin gamma 1)
- PTK2 (protein tyrosine kinase 2)
- SDCBP (syndecan binding protein)
- MYCBP2 (MYC binding protein 2)
- CD59 (CD59 molecule (CD59 blood group))
- SLIT2 (slit guidance ligand 2)
- PDE8A (phosphodiesterase 8A)
- KLF6 (KLF transcription factor 6)
- XPO1 (exportin 1)
- SFTPA2 (surfactant protein A2)
- APBB2 (amyloid beta precursor protein binding family B member 2)
- ZMYND8 (zinc finger MYND-type containing 8)
- PDIA3 (protein disulfide isomerase family A member 3)
- ZNF706 (zinc finger protein 706)
- NALF1 (NALCN channel auxiliary factor 1)
- MAP4K4 (mitogen-activated protein kinase kinase kinase kinase 4)
- GFPT1 (glutamine--fructose-6-phosphate transaminase 1)
- GBE1 (1,4-alpha-glucan branching enzyme 1)
- MCTP2 (multiple C2 and transmembrane domain containing 2)
- CSNK1E (casein kinase 1 epsilon)
- RERE (arginine-glutamic acid dipeptide repeats)
- NDFIP1 (Nedd4 family interacting protein 1)
- RAI14 (retinoic acid induced 14)
- RAB1A (RAB1A, member RAS oncogene family)
- BTG1 (BTG anti-proliferation factor 1)
- MAPK8 (mitogen-activated protein kinase 8)
- ATF6 (activating transcription factor 6)
- P4HA1 (prolyl 4-hydroxylase subunit alpha 1)
- COPB2 (coat protein complex I subunit beta 2)
- GPBP1 (GC-rich promoter binding protein 1)
- UGCG (UDP-glucose ceramide glucosyltransferase)
- MEF2A (myocyte enhancer factor 2A)
- PAG1 (phosphoprotein membrane anchor with glycosphingolipid microdomains 1)
- YTHDF3 (YTH N6-methyladenosine RNA binding protein F3)
- LPP (LIM domain containing preferred translocation partner in lipoma)
- CDK17 (cyclin dependent kinase 17)
- THRB (thyroid hormone receptor beta)

Gene list: Irinotecan_NCI-H2122
Irinotecan perturbation in NCI-H2122 cell line (Tahoe Therapeutics)
